# Nfe2l2 KO mouse GSE18344 sample 1261

Organism: Mus musculus
Source: Enrichr library Gene Perturbations from GEO
Set type: genes differentially expressed after knockdown, knockout, mutation or overexpression of the named gene
Resource: http://www.ncbi.nlm.nih.gov/geo/

Up-regulated or higher (259):
Lbp, Itgbl1, Stat1, Tnfsf9, Phex, 5430417C01RIK, Cox6b2, Muc5b, Gbp6, Slc13a4, Smad6, Xxylt1, Klk10, Slc25a29, Lmcd1, Ctif, BC100530, Slc27a3, Olfml2b, Ido1, Saa1, Sfrp1, Zfp979, Gm9983, Fam199x,
Myl9, Gdpd5, Gpihbp1, A2m, Tmem14c, Tnni3, Trem1, Lama1, Ntf3, Col6a2, Gm11346, Col5a1, Pla2g12a, Klf4, Muc16, Cdc42ep1, Ccl7, Gm19990, Abhd1, Dnajb5, Gm6756, St6galnac2, Dhrs7c, Zfp146, Cfd,
Scarna13, AI256396, Dmrt2, Fgl1, Ssh3, Uaca, Tle2, Ccn5, Tmem252, Cap2, Apol7c, Gzmk, Aqp5, Id1, Cyp1a1, Ahrr, Calhm6, Aoc1, Emilin1, Sult5a1, 5730471H19Rik, Aldh1a2, Ccl22, Adamts15, Lamc3, Cytl1,
Csf2, Zfp33b, 3110080O07Rik, Rab4a, Tmsb15l, Pla1a, BC018473, Rbm45, Tmem37, C130075A20Rik, Pdgfb, Nlrc5, AI120166, Gm16316, Slurp1, Sqle, 3110080E11Rik, Slc24a4, Cemip2, Gbp2b, Bpifa1, Hyal2, Il6, Prdm5, Ddt,
Dmbt1, Lzts3, Adgrg3, Smpx, Nos3, Rtn1, 2310058N22Rik, Adgrd1, Wfdc12, Cxcl9, Wscd2, Src, Klk8, Stard4, Gm3579, Golm2, Zfp579, Metap1d, Myl7, Tgm1, Pard6g, Rgs16, Wscd1, Cox8b, Tgtp1,
Pygm, Paqr4, Cthrc1, Ubd, Me3, Sult1c1, Batf2, Glycam1, Ankrd34b, Calcb, Corin, Tmem119, Atg9a, Upk3b, Calml3, Notch3, Fst, LOC100503611, Igkc, Dcaf17, Fam3d, Scube2, Ces2g, Pmvk, BC023105,
Myl3, A4galt, Gfpt2, Gpc1, Dio1, Nr1d1, Idi1, LOC100504837, Alpk2, Ccn3, Hspa1b, Vnn3, Sema3g, Mela, Timp1, Ccl17, Prg4, Tnfrsf12a, Arsj, Id3, Loxl1, Ackr5, Porcn, Tmc5, Tm4sf5,
Retsat, Cxcl14, Prmt8, Lama2, 4833441D16Rik, Tnc, Cd99, Stk39, Fam167b, Vwf, Sned1, Scn1b, Slc10a6, Cdhr1, Adgrl1, 4833428L15Rik, Mbd2, Bcl3, Actg2, Ticam1, Tmem59l, Trim12c, Dbp, Cacna1c, Tmem45a,
AI844685, Ccar2, Serpina3c, Jag1, Thbs1, Adamtsl4, Pgam2, C030034I22Rik, Klf15, Hspa1a, Islr, Smtn, Map3k6, Irgm2, Cdkn2a, Cox7a1, Igtp, Krt15, Sc5d, Kcne2, H2-Eb1, Fn1, Adi1, Selp, 2610524H06Rik,
Epha3, Sp5, Nnmt, Ccl21a, Kank4, Fcna, Abca7, Dhh, Reg3g, Ighg2b, Ltf, Mrgprf, Gm8221, Mgl2, Ccl2, Fam110d, Mndal, Adamtsl2, Itln1, Eln, Tmem150a, Clca1, Bnc1, H2-K1, Padi4,
Gdpd3, Best1, Iigp1, Jag2, Gbp8, Sectm1a, Actn2, Mat1a

Down-regulated or lower (340):
1810014B01Rik, 2010001K21Rik, 2010109K09Rik, 2310001H17Rik, 2610030P05Rik, 2700079J08Rik, 2810037O22Rik, 2810455B08Rik, 2900097C17RIK, 3110027N22Rik, 4633401B06Rik, 4733401A01Rik, 5430414B12Rik, 5830417I10Rik, 5830436I19RIK, 6030451C04Rik, 6720475J19Rik, 8030447M02Rik, 8030497I03Rik, 9130221J17Rik, 9330151L19Rik, 9430034N14Rik, 9430047G12Rik, 9530053H05Rik, 9630019E01Rik,
A030007N12Rik, A130078K24Rik, A530020G20Rik, A530030E21Rik, A930003A15Rik, Abhd3, Acad12, Ackr4, Acot1, Acot2, Acox2, Acsm1, Ada, Adap1, Ago2, Agrp, Ahsp, AI480624, AI506816, AI607873, Akr1b8, Alas2, Aldh2, Aldh3a1, Alox12e,
Aox1, Aox3, Ap2a1, Aplnr, Art2a, AU016916, AU017263, AU018552, AU019754, AW107722, Bank1, BB045044, Bbof1, BC023969, BC028789, Bex1, Blnk, Bmp2k, Bmp8a, Bnipl, Btk, C920008N22Rik, Caps2, Cbr3, Ccdc122,
Ccdc17, Ccl20, Ccr6, Cd19, Cd22, Cd300lb, Cd33, Cd37, Cd53, Cd72, Cd79a, Cd79b, Cd84, Cdhr3, Cep70, Ces1e, Ces1f, Ces1g, Ces2c, Chchd4, Clec10a, Clec4d, Clec4n, Cmpk2, Cnr2,
Coq8a, Cox4i2, Cpne5, Creg1, Scp2, Ctsk, Cxcl11, Cxcl13, Cxcl5, Cxcr5, Cyp2a5, Cyp4f39, D13Ertd150e, D17Ertd165e, D930017J03Rik, D930050J11, D9Ertd292e, Dcdc2a, Ddx60, Cr2, Dhdh, Dhx58, Dleu2, Dnaaf11, Dnajb14,
Dnase2a, E230032D23Rik, E330018D03RIK, E330020D12Rik, Eaf2, Ear1, Elf5, Ell3, Elp1, Eml5, Ercc6, Etfrf1, Etohd2, F630007L15Rik, Fabp1, Fabp7, Fbxo32, Fcmr, Fcrla, Fcrl1, Fnip1, Fpr1, Ftl1, Gas2l3, Gclc, Gclm,
Gdf15, Ggact, Gjb6, Gm12264, Gm14226, GM19586, GM19831, Gm19980, GM20249, Gm3556, Gm4274, Gm7536, Gm8096, Gm9958, Gngt2, Gpbp1l1, Gpr160, Gpr174, Gpr18, Gpx2, Gsta1, Gsta2, Gsta3, Gstm1, Gstm2,
H2-Oa, H2-Ob, H2ac23, H4c2, Hba-a2, Hc, Hmgcs2, Hmox1, Hoatz, Hpcal4, Hpgd, Hvcn1, Ifi44, Ifi44l, Ifit1bl1, Ifit2, Ifit3, Igfbp2, Igha, Ighv1-72, Igkv15-103, Igkv19-93, Igkv4-72, Igkv6-14, Igkv6-20,
Igkv9-120, Iglc2, Iglc3, Iglv1, Il18, IL1F9, Irf7, Isg15, Isoc2b, Itga2, Itgb6, Itih2, Kif11, Klra3, Kmo, Krt79, Lipa, Lipf, LOC100047957, LOC100504128, LOC100505062, LOC433053, LOC552901, LOC73899, Lpl,
Lrat, Lrrc23, Ly6d, Ly9, Lypd6b, Mapk1ip1l, Marco, Mcemp1, Mcoln3, Mgst2, Mir692-1, Mirt1, Mmp3, Morc3, Ms4a1, Mx1, Mx2, Myo1h, Mzb1, Negr1, Nfe2l2, Ninl, Nphs2, Npl, Npr1,
Nqo1, Oasl1, Olfml2a, Parvg, Pdcd1, Pdk4, Pgd, Ggt1, Pir, Pkig, Pla2g2d, Pla2g4b, Pml, Pon1, Pou2af1, Prdx6, Psca, Ptgr1, Ptprc, Pttg1, Pttg1ip, Pxdc1, Rab42, Retnla, Rnf128,
Rnf225, Rps4l, Rragd, Rsad2, Serinc4, Serpina10, Sgo2a, Sh2d1b1, Sik1, Sirpb1a, Slc11a1, Slc15a2, Slc18a2, Slc1a2, Slc25a12, Slc40a1, Slc7a10, Slc7a11, Slfn3, Slfn4, Slfn8, Snx6, Sp4, Spdyaos, Speer4f1,
Spib, Spink5, Sptssb, Srxn1, Stk25, Stmnd1, Stra6l, Sycp3, Tax1bp1, Tchh, Tes3-ps, Thnsl2, Thoc1, Tmem231, Tmem45b, Tmt1a3, Tnfrsf11a, Tnfrsf13c, Tnfrsf14, Trgv3, Trim30b, Trim34a, Tspan32, Ttc16, Txnrd1,
Ugt1a10, Usp18, Veph1, Vmn2r96, Vstm2a, Wdr83os, Xaf1, Xrn1, Ywhaz, Zfp239, Zfp280d, Zfp600, Zfp605, Zfp626

Study: GSE18344
